Citalopram (hydrobromide)_CHP-212
Homo sapiens, Harmonizome dataset Tahoe Therapeutics Tahoe 100M Perturbation Atlas

Citalopram (hydrobromide) perturbation in CHP-212 cell line (Tahoe Therapeutics)

Set type: drug perturbation
Association: gene-drug perturbation associations by differential expression of gene following drug perturbation
Measurement: gene expression by RNA-seq

Increased expression (100):
- DDX1 (DEAD-box helicase 1)
- AKAP12 (A-kinase anchoring protein 12)
- FMN1 (formin 1)
- TRIO (trio Rho guanine nucleotide exchange factor)
- NRG1 (neuregulin 1)
- EEF2 (eukaryotic translation elongation factor 2)
- PLAT (plasminogen activator, tissue type)
- PRRC2C (proline rich coiled-coil 2C)
- KLF9 (KLF transcription factor 9)
- PABPC1 (poly(A) binding protein cytoplasmic 1)
- CEMIP (cell migration inducing hyaluronidase 1)
- HSP90AB1 (heat shock protein 90 alpha family class B member 1)
- MACF1 (microtubule actin crosslinking factor 1)
- NAMPT (nicotinamide phosphoribosyltransferase)
- DDX5 (DEAD-box helicase 5)
- MAP3K1 (mitogen-activated protein kinase kinase kinase 1)
- ANTXR1 (ANTXR cell adhesion molecule 1)
- DYNC1H1 (dynein cytoplasmic 1 heavy chain 1)
- TOP1 (DNA topoisomerase I)
- BPTF (bromodomain PHD finger transcription factor)
- MYO6 (myosin VI)
- TLE4 (TLE family member 4, transcriptional corepressor)
- HUWE1 (HECT, UBA and WWE domain containing E3 ubiquitin protein ligase 1)
- APP (amyloid beta precursor protein)
- LAMC1 (laminin subunit gamma 1)
- HIF1A (hypoxia inducible factor 1 subunit alpha)
- FRMD4A (FERM domain containing 4A)
- SMAD3 (SMAD family member 3)
- PPFIBP1 (PPFIB scaffold protein 1)
- VMP1 (vacuole membrane protein 1)
- SEPTIN9 (septin 9)
- SOS1 (SOS Ras/Rac guanine nucleotide exchange factor 1)
- RB1CC1 (RB1 inducible coiled-coil 1)
- HNRNPA2B1 (heterogeneous nuclear ribonucleoprotein A2/B1)
- AMOTL1 (angiomotin like 1)
- RBMS1 (RNA binding motif single stranded interacting protein 1)
- ENAH (ENAH actin regulator)
- NSMCE2 (NSE2 SUMO ligase component of SMC5/6 complex)
- ITPRID2 (ITPR interacting domain containing 2)
- CCND1 (cyclin D1)
- ITGA1 (integrin subunit alpha 1)
- DYNC2H1 (dynein cytoplasmic 2 heavy chain 1)
- PCBP2 (poly(rC) binding protein 2)
- NSUN6 (NOP2/Sun RNA methyltransferase 6)
- NALF1 (NALCN channel auxiliary factor 1)
- TBL1XR1 (TBL1X/Y related 1)
- GNG2 (G protein subunit gamma 2)
- PAPOLA (poly(A) polymerase alpha)
- PIP5K1A (phosphatidylinositol-4-phosphate 5-kinase type 1 alpha)
- PRRC2B (proline rich coiled-coil 2B)
- ZFC3H1 (zinc finger C3H1-type containing)
- ARHGAP9 (Rho GTPase activating protein 9)
- EIF3A (eukaryotic translation initiation factor 3 subunit A)
- AOPEP (aminopeptidase O (putative))
- IGF2BP2 (insulin like growth factor 2 mRNA binding protein 2)
- ATF6 (activating transcription factor 6)
- TPR (translocated promoter region, nuclear basket protein)
- NRP1 (neuropilin 1)
- CSDE1 (cold shock domain containing E1)
- BICD1 (BICD cargo adaptor 1)
- ATRNL1 (attractin like 1)
- ANGPT1 (angiopoietin 1)
- HSPA8 (heat shock protein family A (Hsp70) member 8)
- TLK2 (tousled like kinase 2)
- WDR43 (WD repeat domain 43)
- CAMSAP2 (calmodulin regulated spectrin associated protein family member 2)
- GNA13 (G protein subunit alpha 13)
- PRRG1 (proline rich and Gla domain 1)
- TXNRD1 (thioredoxin reductase 1)
- PDE3A (phosphodiesterase 3A)
- PSME4 (proteasome activator subunit 4)
- MSI2 (musashi RNA binding protein 2)
- XPO1 (exportin 1)
- HNRNPU (heterogeneous nuclear ribonucleoprotein U)
- SNRNP200 (small nuclear ribonucleoprotein U5 subunit 200)
- SCG2 (secretogranin II)
- CMSS1 (cms1 ribosomal small subunit homolog)
- ANKRD28 (ankyrin repeat domain 28)
- TBC1D8 (TBC1 domain family member 8)
- MARK3 (microtubule affinity regulating kinase 3)
- UBE2E1 (ubiquitin conjugating enzyme E2 E1)
- CSNK1A1 (casein kinase 1 alpha 1)
- NRIP1 (nuclear receptor interacting protein 1)
- AFDN (afadin, adherens junction formation factor)
- DPH6 (diphthamine biosynthesis 6)
- PCCA (propionyl-CoA carboxylase subunit alpha)
- SYNCRIP (synaptotagmin binding cytoplasmic RNA interacting protein)
- EDEM3 (ER degradation enhancing alpha-mannosidase like protein 3)
- PCBP3 (poly(rC) binding protein 3)
- CDK8 (cyclin dependent kinase 8)
- HIVEP2 (HIVEP zinc finger 2)
- FKBP5 (FKBP prolyl isomerase 5)
- IMMP2L (inner mitochondrial membrane peptidase subunit 2)
- TPST1 (tyrosylprotein sulfotransferase 1)
- COL4A5 (collagen type IV alpha 5 chain)
- LRBA (LPS responsive beige-like anchor protein)
- USP15 (ubiquitin specific peptidase 15)
- GPC5 (glypican 5)
- SLC35F3 (solute carrier family 35 member F3)
- CD46 (CD46 molecule)

Decreased expression (100):
GAPDH PTMA HSP90B1 VCL HSPA5 RPL35A MEF2A RPLP1 RPS6 RPL23 ACTG1 NDRG1 RPL38 UBR5 RPL31 TMSB10 EXT1 RPL11 NREP RPL19 FNBP1 RPL34 ENO1 LSAMP B3GALT1
RPS19 TPT1 FTL B2M VIM TIMP3 RPS24 IER3 TPM1 S100A9 RPS27 ARIH1 TPM4 RPS12 LRFN5 S100A6 EGR1 MYO1E RPS17 RPS3 RPL26 CNOT2 GNAS RPS8 RPL17-C18orf32
CDC27 PFKFB4 GBE1 RPL12 EEF1G ERO1A AKAP9 RPS29 RPS25 RPL18 NUCKS1 RPS11 RPS14 SOX4 NHS LINGO2 KDM2A LIMA1 RPL37A RPS27A WSB1 ZSWIM6 DTNA RABGEF1 PBX1
SLC6A6 SQSTM1 KDM5B LRRFIP1 NFIX REV3L CANX LCORL MARCKS FHIP1A EGFR GPC6 ZNF395 RBPJ RIGI RPS10 RPL36 RPL35 HELZ RPS5 KCNMA1 PNISR RPLP0 SLIT2 HMGA1
